# LJP008 A549 24H-dasatinib-10

Organism: Homo sapiens
Source: Enrichr library LINCS L1000 Chem Pert
Set type: genes differentially expressed after treatment with a drug or compound
Resource: https://clue.io/

Up-regulated or higher (36):
- FDPS (farnesyl diphosphate synthase)
- RAP1GAP (RAP1 GTPase activating protein)
- SLC67A1 (solute carrier family 67 member 1)
- AGR2 (anterior gradient 2, protein disulphide isomerase family member)
- TPD52L1 (TPD52 like 1)
- ELOVL6 (ELOVL fatty acid elongase 6)
- SLC27A2 (solute carrier family 27 member 2)
- SLC1A1 (solute carrier family 1 member 1)
- CREG1 (cellular repressor of E1A stimulated genes 1)
- SELENBP1 (selenium binding protein 1)
- SCD (stearoyl-CoA desaturase)
- ABLIM1 (actin binding LIM protein 1)
- PAPSS2 (3'-phosphoadenosine 5'-phosphosulfate synthase 2)
- STK26 (serine/threonine kinase 26)
- RFX5 (regulatory factor X5)
- FXYD3 (FXYD domain containing ion transport regulator 3)
- OSBPL10 (oxysterol binding protein like 10)
- NR4A2 (nuclear receptor subfamily 4 group A member 2)
- IRS2 (insulin receptor substrate 2)
- CYP1B1 (cytochrome P450 family 1 subfamily B member 1)
- TFF1 (trefoil factor 1)
- CD44 (CD44 molecule (IN blood group))
- CARMIL1 (capping protein regulator and myosin 1 linker 1)
- LAMA3 (laminin subunit alpha 3)
- MUC5B (mucin 5B, oligomeric mucus/gel-forming)
- NTS (neurotensin)
- SERINC5 (serine incorporator 5)
- PTGS2 (prostaglandin-endoperoxide synthase 2)
- CBR3 (carbonyl reductase 3)
- INSIG1 (insulin induced gene 1)
- XBP1 (X-box binding protein 1)
- ALDOC (aldolase, fructose-bisphosphate C)
- RARRES1 (retinoic acid receptor responder 1)
- ACAT2 (acetyl-CoA acetyltransferase 2)
- DEPTOR (DEP domain containing MTOR interacting protein)
- MLPH (melanophilin)

Down-regulated or lower (33):
- GPM6A (glycoprotein M6A)
- FOSL1 (FOS like 1, AP-1 transcription factor subunit)
- HOPX (HOP homeobox)
- TPM1 (tropomyosin 1)
- SERPINE1 (serpin family E member 1)
- SLC16A3 (solute carrier family 16 member 3)
- FOLR1 (folate receptor alpha)
- DUSP1 (dual specificity phosphatase 1)
- EPHB2 (EPH receptor B2)
- EREG (epiregulin)
- CCL2 (C-C motif chemokine ligand 2)
- EIF5A (eukaryotic translation initiation factor 5A)
- DKK3 (dickkopf Wnt signaling pathway inhibitor 3)
- ANXA3 (annexin A3)
- SRGN (serglycin)
- GLIPR1 (GLI pathogenesis related 1)
- MARCKS (myristoylated alanine rich protein kinase C substrate)
- MSX1 (msh homeobox 1)
- CFLAR (CASP8 and FADD like apoptosis regulator)
- NMU (neuromedin U)
- PEA15 (proliferation and apoptosis adaptor protein 15)
- CDC42 (cell division cycle 42)
- PTN (pleiotrophin)
- LGALS1 (galectin 1)
- CCN1 (cellular communication network factor 1)
- TCF4 (transcription factor 4)
- LTF (lactotransferrin)
- CXCL8 (C-X-C motif chemokine ligand 8)
- SDC2 (syndecan 2)
- MYBL1 (MYB proto-oncogene like 1)
- CNN3 (calponin 3)
- LRRC17 (leucine rich repeat containing 17)
- DIRAS3 (DIRAS family GTPase 3)
